Organism: Homo sapiens
Source: Harmonizome dataset Carcinogenome Chemical Perturbation Carcinogenicity Signatures
Set type: small molecule perturbation
Association: gene-small molecule perturbation associations by differential expression of gene following small molecule perturbation
Measurement: gene expression by L1000 assay

Increased expression (99):
INPP4B, CXCL2, ABCC5, CHN1, MYLK, EPHA3, PRR15L, CCNF, DYRK3, IKZF1, NFATC4, LCN2, GPER1, ADGRE5, SNAP25, ITGA8, P4HTM, ADRB2, SQOR, MFAP4, AMDHD2, TREM1, DDIT4, DAAM2, IDE,
RAB11FIP1, ACTC1, FAM110A, PPARG, CTRB2, TIMM17B, FER, MAP7, ROPN1B, LMTK1, EVX1, DHDDS, SRC, PIP4K2B, CDC45, E2F2, GATA3, SOD3, ADM2, BAHCC1, ARHGEF10L, AARS1, OLFML2B, EVL, CPLANE2,
NXPH3, STAP2, IL13, CD248, HLA-DRA, DKKL1, FKBP6, ZBTB7B, CTRB1, HOXC5, DCUN1D4, RPP38, PLS1, GAS2, CCP110, INPP1, VAT1, LSR, GRIP2, CT55, GNB1L, TBXA2R, JADE2, KCNJ6, SLC17A9,
P2RX1, SLC38A10, MICALL1, CWC25, CTF1, CPA2, LOC122526780, IL2RG, SLC16A6, ARFGAP3, RASA4, PRB2, PHGDH, NEUROG1, PRRX2, ABCA5, CHRNE, SH3BP1, SLC5A5, REG1B, CCDC9, PROP1, PTBP3, ATOX1

Decreased expression (60):
- DNAJA3 (DnaJ heat shock protein family (Hsp40) member A3)
- RPIA (ribose 5-phosphate isomerase A)
- IARS2 (isoleucyl-tRNA synthetase 2, mitochondrial)
- CNDP2 (carnosine dipeptidase 2)
- ADI1 (acireductone dioxygenase 1)
- PCNA (proliferating cell nuclear antigen)
- CCNB1 (cyclin B1)
- GOLT1B (golgi transport 1B)
- GTPBP8 (GTP binding protein 8)
- CDC20 (cell division cycle 20)
- SCAND1 (SCAN domain containing 1)
- LDHD (lactate dehydrogenase D)
- THAP11 (THAP domain containing 11)
- KDM3A (lysine demethylase 3A)
- NVL (nuclear VCP like)
- ZDHHC6 (zDHHC palmitoyltransferase 6)
- OXA1L (OXA1L mitochondrial inner membrane insertase)
- HSD17B11 (hydroxysteroid 17-beta dehydrogenase 11)
- FAIM (Fas apoptotic inhibitory molecule)
- ZW10 (zw10 kinetochore protein)
- MRPS2 (mitochondrial ribosomal protein S2)
- ITGB1BP1 (integrin subunit beta 1 binding protein 1)
- PPOX (protoporphyrinogen oxidase)
- CDC25B (cell division cycle 25B)
- PKIG (cAMP-dependent protein kinase inhibitor gamma)
- NT5DC2 (5'-nucleotidase domain containing 2)
- FOS (Fos proto-oncogene, AP-1 transcription factor subunit)
- LSM6 (LSM6 homolog, U6 small nuclear RNA and mRNA degradation associated)
- SLC12A8 (solute carrier family 12 member 8)
- RABGGTA (Rab geranylgeranyltransferase subunit alpha)
- GCC2 (GRIP and coiled-coil domain containing 2)
- HERPUD1 (homocysteine inducible ER protein with ubiquitin like domain 1)
- DHX35 (DEAH-box helicase 35)
- C2CD5 (C2 calcium dependent domain containing 5)
- B4GALT3 (beta-1,4-galactosyltransferase 3)
- ABLIM1 (actin binding LIM protein 1)
- HPCAL1 (hippocalcin like 1)
- TRIB3 (tribbles pseudokinase 3)
- DDX47 (DEAD-box helicase 47)
- ALDH9A1 (aldehyde dehydrogenase 9 family member A1)
- DIRAS3 (DIRAS family GTPase 3)
- NAGPA (N-acetylglucosamine-1-phosphodiester alpha-N-acetylglucosaminidase)
- PSRC1 (proline and serine rich coiled-coil 1)
- RPF1 (ribosome production factor 1 homolog)
- NUAK1 (NUAK family kinase 1)
- DFFB (DNA fragmentation factor subunit beta)
- PLEKHA1 (pleckstrin homology domain containing A1)
- MTPAP (mitochondrial poly(A) polymerase)
- CHMP4B (charged multivesicular body protein 4B)
- VANGL1 (VANGL planar cell polarity protein 1)
- TOPBP1 (DNA topoisomerase II binding protein 1)
- USP39 (ubiquitin specific peptidase 39)
- TIPRL (TOR signaling pathway regulator)
- SMURF2 (SMAD specific E3 ubiquitin protein ligase 2)
- ECSIT (ECSIT signaling integrator)
- TBPL1 (TATA-box binding protein like 1)
- THAP1 (THAP domain containing 1)
- FBXL12 (F-box and leucine rich repeat protein 12)
- ESM1 (endothelial cell specific molecule 1)
- PLOD2 (procollagen-lysine,2-oxoglutarate 5-dioxygenase 2)

Set: CRCGN014_HEPG2_24H:M01
tris(1,3-dichloro-2-propyl) phosphate 39.8 um perturbation at 24 h in HEPG2 (Carcinogenome)
